# LJP006 BT20 3H-dasatinib-10

Organism: Homo sapiens
Source: Enrichr library LINCS L1000 Chem Pert
Set type: genes differentially expressed after treatment with a drug or compound
Resource: https://clue.io/

Up-regulated or higher (7):
ATP1B1, GPNMB, GSTM3, RGS2, SH3BP5, STC2, WIF1

Down-regulated or lower (24):
RPS11, CDC42EP3, IGHM, EIF5A, EIF4A1, EGR1, SNAP25, PCSK1, ZFP36, IER2, FOSB, NR4A1, EGR3, FOSL1, AOC1, JUNB, IER3, CXCL8, TRDV3, CCN1, PFKP, JUN, MAFF, NR4A2
